Organism: Homo sapiens
Source: Harmonizome dataset CM4AI KOLF21J CRISPRi Gene Perturbation Atlas
Set type: gene perturbation
Association: gene-gene perturbation associations by differential expression of gene A following perturbation of gene B
Measurement: gene expression by RNA-seq

Increased expression (222):
TMEM215, TMEM45B, FMO2, TAS2R46, NPFFR1, PCDH19, HIGD1C, ZPLD1, RASD1, MIP, COX6A2, DLK2, IL15RA, NWD1, IL2RB, HOGA1, CD96, TMEM272, ASGR2, REP15, LRRC63, MISP3, ZDHHC11B, FOXG1, TM4SF18,
HORMAD1, IL5RA, AKR1C2, NXPH4, INHBB, NOTO, LRRD1, ZNF503, FBXL8, BTN1A1, OR51A7, SCGB3A1, ENPP6, GFAP, MAGED4, IVL, CRX, PSCA, KHDC3L, CACNG1, PTGER2, RFPL3, LYNX1, TAL1, FAM86B2,
GDNF, CEP295NL, PRSS36, PDE7B, KCNJ9, CSH1, AMTN, AGA-DT, HTRA4, C1QTNF9B, PROZ, BDKRB1, MYEOV, OR52E5, SPATA22, GATA3, ADGRG7, VN1R2, PNLIPRP1, CFAP97D2, H3C13, MINDY4B, TMEM225B, H2AC1, GNGT2,
ROPN1L, CLDN16, GATA4, HNF1A, LTF, PRB4, POMC, PNLIPRP3, FAM153A, TAS2R3, MS4A6E, XPNPEP2, UPK3B, TLE6, PCDHB13, CRLF2, NPIPB8, IL7R, ARHGAP15, TARM1, CLEC17A, CCR7, ZAN, HSPB6, CST11,
GP1BB, THEM5, PRM1, PSMA8, ADAM7, TTC36, SERINC4, SHBG, TAS2R40, ANGPTL5, TREX2, NKPD1, CGB7, ANKRD2, CD8A, SLC7A9, TMEM132E, ZMYND10, PRND, PRSS55, ZNF132, FZD1, SYNE3, CDHR5, SLITRK6,
MMP3, BCAS1, PLA2G4E, LMOD2, LPA, SMCO3, DDI1, NPY2R, LOC102724877, ZNF831, FAM181A, KLLN, CAPS, LRRC24, SLC36A3, ANKRD31, B3GNT8, TMPPE, TEX12, MRGPRX3, OR6B1, CD22, CER1, CTXN2, SIGLEC15,
TPH1, RBPJL, PODN, ZC2HC1B, CNTD1, EFCAB8, FRMD1, ITIH4, ACAD10, TMEM67, BBS12, LGI4, CYB5R3, LYG1, ZC3H11A, RRH, BST1, TSLP, ABCA12, LIN37, FNDC7, RBM24, SLC46A1, ZNF25, IL6ST-DT,
ST8SIA1, AKR1E2, HAS2, MFSD6L, SNIP1, TENT5B, KCNK12, NUP107, KIF27, KATNB1, PRKN, SDR42E1, CLVS1, CHST5, RGPD3, CBX8, CLSPN, FKBP8, PHPT1, LYSMD1, FXYD2, PSMC2, PPP2R5D, PCDH18, MDN1,
NIPBL, UTP4, AMOTL2, SMARCE1, TWF1, COLGALT2, NAIF1, ALDH1B1, FHIP2B, CCDC30, ARSL, SPTLC3, NABP2, GINS3, GMIP, OAT, TMEM114, ERP44, INF2, FN1, PTMA, CATSPERB

Decreased expression (118):
- MAMSTR (MEF2 activating motif and SAP domain containing transcriptional regulator)
- KISS1R (KISS1 receptor)
- VSIG1 (V-set and immunoglobulin domain containing 1)
- INSYN2B (inhibitory synaptic factor family member 2B)
- ANPEP (alanyl aminopeptidase, membrane)
- TNMD (tenomodulin)
- GPRC5D (G protein-coupled receptor class C group 5 member D)
- ANGPT4 (angiopoietin 4)
- ZNF98 (zinc finger protein 98)
- CD48 (CD48 molecule)
- FKBP6 (FKBP prolyl isomerase family member 6 (inactive))
- HSPB2 (heat shock protein family B (small) member 2)
- SLC8A3 (solute carrier family 8 member A3)
- LEF1 (lymphoid enhancer binding factor 1)
- GJD3 (gap junction protein delta 3)
- NRSN1 (neurensin 1)
- ST8SIA4 (ST8 alpha-N-acetyl-neuraminide alpha-2,8-sialyltransferase 4)
- TOMM20L (translocase of outer mitochondrial membrane 20 like)
- UCP3 (uncoupling protein 3)
- FAM90A1 (family with sequence similarity 90 member A1)
- HCRTR1 (hypocretin receptor 1)
- CIITA (class II major histocompatibility complex transactivator)
- CXCL2 (C-X-C motif chemokine ligand 2)
- RGL4 (ral guanine nucleotide dissociation stimulator like 4)
- NIPSNAP3B (nipsnap homolog 3B)
- SHD (Src homology 2 domain containing transforming protein D)
- COL15A1 (collagen type XV alpha 1 chain)
- MS4A4E (membrane spanning 4-domains A4E)
- SLC6A1 (solute carrier family 6 member 1)
- VCX (variable charge X-linked)
- UBE2QL1 (ubiquitin conjugating enzyme E2 QL1)
- GOLGA8R (golgin A8 family member R)
- SLCO2B1 (solute carrier organic anion transporter family member 2B1)
- MUC13 (mucin 13, cell surface associated)
- HCLS1 (hematopoietic cell-specific Lyn substrate 1)
- IFI35 (interferon induced protein 35)
- RIBC1 (RIB43A domain with coiled-coils 1)
- INSYN1 (inhibitory synaptic factor 1)
- GTF2A1L (general transcription factor IIA subunit 1 like)
- PSKH2 (protein serine kinase H2)
- SAXO4 (stabilizer of axonemal microtubules 4)
- AQP4 (aquaporin 4)
- F11 (coagulation factor XI)
- VN1R1 (vomeronasal 1 receptor 1)
- LIPT2-AS1 (LIPT2 antisense RNA 1)
- HPD (4-hydroxyphenylpyruvate dioxygenase)
- LTB4R2 (leukotriene B4 receptor 2)
- IQCE (IQ motif containing E)
- ADGRV1 (adhesion G protein-coupled receptor V1)
- TPTE2 (transmembrane phosphoinositide 3-phosphatase and tensin homolog 2)
- GRAMD2A (GRAM domain containing 2A)
- TRIM58 (tripartite motif containing 58)
- JCAD (junctional cadherin 5 associated)
- DPEP3 (dipeptidase 3)
- CCDC32 (coiled-coil domain containing 32)
- CLDND1 (claudin domain containing 1)
- SPATA18 (spermatogenesis associated 18)
- CCDC144A (coiled-coil domain containing 144A)
- PITPNM3 (PITPNM family member 3)
- TUBGCP3 (tubulin gamma complex component 3)
- DDB2 (damage specific DNA binding protein 2)
- ALG2 (ALG2 alpha-1,3/1,6-mannosyltransferase)
- H2AC21 (H2A clustered histone 21)
- TGFBI (transforming growth factor beta induced)
- HAP1 (huntingtin associated protein 1)
- AHRR (aryl hydrocarbon receptor repressor)
- ANAPC10 (anaphase promoting complex subunit 10)
- FXYD1 (FXYD domain containing ion transport regulator 1)
- FBXW11 (F-box and WD repeat domain containing 11)
- SLC9D1 (solute carrier family 9 member D1)
- MFHAS1 (multifunctional ROCO family signaling regulator 1)
- SELENOH (selenoprotein H)
- GPR19 (G protein-coupled receptor 19)
- DVL3 (dishevelled segment polarity protein 3)
- ZNF536 (zinc finger protein 536)
- ZFAND4 (zinc finger AN1-type containing 4)
- ZNF417 (zinc finger protein 417)
- ICE2 (interactor of little elongation complex ELL subunit 2)
- LAMC1 (laminin subunit gamma 1)
- PSMG2 (proteasome assembly chaperone 2)
- LRP6 (LDL receptor related protein 6)
- PCDH17 (protocadherin 17)
- CNTN3 (contactin 3)
- H2BC17 (H2B clustered histone 17)
- SPRYD7 (SPRY domain containing 7)
- SLC7A8 (solute carrier family 7 member 8)
- SAMD4A (sterile alpha motif domain containing 4A)
- CENPK (centromere protein K)
- HLA-A (major histocompatibility complex, class I, A)
- ZWINT (ZW10 interacting kinetochore protein)
- FBXO28 (F-box protein 28)
- PLCB4 (phospholipase C beta 4)
- EFNA5 (ephrin A5)
- SYNJ2 (synaptojanin 2)
- DYNC1LI1 (dynein cytoplasmic 1 light intermediate chain 1)
- AKAP8L (A-kinase anchoring protein 8 like)
- EXOG (exo/endonuclease G)
- CCDC77 (coiled-coil domain containing 77)
- TRPC4 (transient receptor potential cation channel subfamily C member 4)
- H2AC11 (H2A clustered histone 11)
- CCKBR (cholecystokinin B receptor)
- TJP2 (tight junction protein 2)
- ATXN3 (ataxin 3)
- C18orf54 (chromosome 18 open reading frame 54)
- RAB3A (RAB3A, member RAS oncogene family)
- CTNNA3 (catenin alpha 3)
- TEP1 (telomerase associated protein 1)
- GNAZ (G protein subunit alpha z)
- CDH4 (cadherin 4)
- DHPS (deoxyhypusine synthase)
- TOMM40 (translocase of outer mitochondrial membrane 40)
- COG2 (component of oligomeric golgi complex 2)
- FGF12 (fibroblast growth factor 12)
- CEP43 (centrosomal protein 43)
- MARS2 (methionyl-tRNA synthetase 2, mitochondrial)
- ARID2 (AT-rich interaction domain 2)
- CRBN (cereblon)
- POU6F2 (POU class 6 homeobox 2)

Gene set: CHST15
carbohydrate (N-acetylgalactosamine 4-sulfate 6-O) sulfotransferase 15. Chondroitin sulfate (CS) is a glycosaminoglycan which is an important structural component of the extracellular matrix and which links to proteins to form proteoglycans. Chondroitin sulfate E (CS-E) is an isomer of chondroitin sulfate in which the C-4 and C-6 hydroxyl groups are sulfated. This gene encodes a type II transmembrane glycoprotein that acts as a sulfotransferase to transfer sulfate to the C-6 hydroxal group of chondroitin sulfate. This gene has also been identified as being co-expressed with RAG1 in B-cells and as potentially acting as a B-cell surface signaling receptor. Alternative splicing results in multiple transcript variants encoding distinct isoforms. [provided by RefSeq, Jul 2012] (NCBI Entrez Gene Database, 51363)
